Organism: Homo sapiens
Source: Harmonizome dataset LINCS L1000 CMAP Signatures of Differentially Expressed Genes for Small Molecules
Set type: small molecule perturbation
Association: gene-small molecule associations by differential expression of gene following small molecule perturbation
Measurement: gene expression by L1000 assay

Increased expression (92):
INHBA, MGLL, FHL2, EIF5A, SNAI2, LDLR, PTN, JUND, PTHLH, CTSL, ZFAND5, KLK10, ANXA1, KLF9, DKK1, CSRP2, PPP1R15A, TXNRD1, GPRC5A, ATF3, RHOF, ISG20, TNFAIP3, FGFBP1, TIPARP,
SOX9, UAP1, SMAD3, LAMB3, FOXO3, MAFF, MTHFD2, FOSL2, DDIT3, SPTLC2, INPP1, TFAP2A, SLC3A2, RALGDS, TUBB2A, SERPINB1, THBS2, STK17A, GADD45A, KRT4, VNN1, SQLE, MAN1A1, CDKN1A, ALDH1A3,
ZNF165, CAV2, DDIT4, HMGCS1, NFKBIA, KLF10, NTRK2, CHIC2, HMOX1, BCL10, DUSP1, CD47, 1060P11.3, KRT19, CYP51A1, FOSB, C1QB, IL1R1, DSP, G0S2, JUN, GLS, JOSD1, CD24, SERPINB2,
PPARD, DUSP5, SPRR1B, NAMPT, UPP1, ODC1, KLF6, EMP1, LCN2, BHLHE40, PHLDA1, MSMO1, NPC1, RIOK3, S100A2, PDGFRA, AREG

Decreased expression (12):
SEPHS1, BMP4, C2CD5, PLPP1, KIF20A, PURA, CCNF, TNFSF10, MBOAT7, NT5DC2, GNA11, MS4A3

Gene set: BRD-K28916077_-666_HT29_6.0_h_10.0_um
